doxycycline DB00254 human GSE41035 sample 3039
Homo sapiens, Enrichr library Drug Perturbations from GEO

Study: GSE41035
Set type: genes differentially expressed after treatment with a drug or compound
Resource: http://www.ncbi.nlm.nih.gov/geo/

Up-regulated or higher (338):
LOC644656, MYO9A, PMS2P9, RNPC3, THAP9-AS1, MIDEAS, APCDD1, KCTD21, FLJ32255, DENND5A, ARID3B, SPO11, LOC100134445, IGDCC4, JPX, ABCA12, CASP1, SI, SULT1E1, GAPDHP62, TTC14, POU3F4, PCK1, YEATS4, MGC12488,
PNISR, RASSF6, CRTC3, PLGLB1, SCRN1, CYP4F11, ACAD11, PRMT6, CCZ1B, ZUP1, ZNF100, RAB36, N4BP2L2, FABP2, PTPN13, TSLIG3A, ZNF223, ZNF165, LOC100133660, CASP4, HOXB8, SUV39H2, PLAAT4, CBFA2T3, MIGA2,
RERG, SLX4IP, LOC102724927, LOC100509961, TRIM9, C5AR1, ZNF432, LOC648556, FRG1BP, LOC145474, GPCPD1, MGAM, NDN, IVNS1ABP, ZCCHC7, PELP1, RWDD3, SCAF4, SUZ12P1, COL16A1, LOC646903, TSTD1, ZNF493, MMP13, THAP5,
GPAT3, UNC5D, POMT1, SLC1A6, MIR4296, PROX1-AS1, PILRB, CHUK, LOC100287696, ADM, GOLGA6L5P, PTPRR, FLJ44896, CHKB-CPT1B, EFEMP1, CHAC2, LINC00877, IFNA8, LOC100505729, LOC101928324, TLCD2, RNASE7, ASAP1-IT2, MALAT1, LINC00342,
ZNF141, ANKS1A, MAP3K8, KDM4C, ABCA5, MTCP1, PLEKHH1, PRPF39, LMBRD1, ZNF302, PRKRA, LOC100128868, LOC220729, LOC100287515, LOC100510649, TMEM156, PRPF38B, GALM, ZNF616, EFCAB3, LINC02905, PDCD5, DNAJC15, PADI3, LOC100506501,
ZNF518A, LOC284600, BBS12, CENATAC, MRPL39, TRA2A, IGHV4-59, ZNF513, CYP3A5, LOC401176, MAP10, COL9A3, LOC100272216, MAMDC2, TIGAR, ANKRD20A2P, LOC100132352, CCNL1, BTAF1, ABCA11P, ZNF132, LOC100506831, GBP4, LOC285147, LOC114224,
FRY, KIAA0485, PRR34-AS1, TAPT1-AS1, TOP6BL, LOC728061, AOC1, MUC16, COPG2IT1, OFD1, CCDC142, DMBT1, LOC100510377, KAT2B, LOC101927709, TBC1D3H, ANP32A-IT1, AMY2B, ZNF462, LOC100287005, WDR75, ZNF431, LOC100131607, LOC100507063, TRMT13,
HSPBAP1, FBXL2, PDZK1, BTN3A3, GPT2, MSANTD2, LOC100287024, TERB2, AHSA2P, LAMC2, ZNF204P, KIF26A, NAPEPLD, CCDC78, AASS, GOLGA8B, AFAP1L2, RNFT1, FAM133B, KANSL1, F5, SH3BGRL, TMCC3, TUSC8, NRBP2,
SPMIP10, ZNF404, GP6, DNAJB8-AS1, TMEM267, STAM-DT, CCDC69, NCF4, HIPK1-AS1, DNAJC28, PFAS, MIA2, THSD1P1, ADGRD2, GIMAP2, ANKRD36B, NPIPB3, POTED, NAP1L2, MPHOSPH6, CCNL2, H19, PLEKHS1, BST2, ADAM1A,
MPP4, IFI44, TMSB15A, RPE, ACOXL, FLJ45482, ZNF225, LCTL, SLC6A14, ABCA6, SUSD5, PP14571, PPT2, NPIPB5, LOC100129406, APOA4, SNHG12, RSRP1, APTR, SYCP2, HEPACAM2, ZNF785, DUSP10, LOC100506318, RASGRP1,
GRIPAP1, LOC727820, PAN3-AS1, SSBP3-AS1, ZNF23, LOC100286909, SACS, ASIC3, LOC100506030, CPEB4, SOX9, FSCB, LOC149401, LIPG, PEAR1, PPRC1, LOC100506718, CLK1, RAB11FIP3, CDH5, LOC100288092, DEPDC7, LELP1, DMRTA1, GABRE,
CABCOCO1, LINC00857, PTPRK, MPPED2, H1-2, LOC100128288, CCDC9B, AMY1A, DNAAF2, MIR101-1, LOC100506076, MC1R, HNRNPU, TCF24, LOC100131541, ZNF83, MBNL1-AS1, EXOC3-AS1, IMPG1, LHX8, SLC20A1, HAND2, LOC284669, LINC00290, DKFZP586B0319,
NRDC, SEMA3A, LOC255177, LOC100508226, TRIM22, LOC643072, ZFY, USP32P2, NUAK1, GJA1, FRK, FGF13, LOC389765, MIR181A2HG, RBM14-RBM4, NBPF1, LINC01082, SDR16C5, LYSMD2, ATAD3C, ANKRD36, LCA5, HEMGN, NAPB, FOXL2,
ZNF37BP, DAPL1, LOC100507153, LINC00597, LIMS3-LOC440895, CCDC144BP, CEP19, TMEM268, AIM2, TUBE1, THOC1, CARD16, LOC284513

Down-regulated or lower (262):
A1CF, ACP4, ACTN3, ADGRD1, AIFM3, ALLC, AMHR2, ANKRD19P, ANKRD6, AOC2, ARPIN, ART5, BAGE4, BDH2, BFSP2, BOLL, C1RL, C22orf23, C3orf18, C4BPA, C8orf48, CACNG1, CCDC68, CCNP, CD1C,
CD72, CDH16, CDY2A, CEBPZOS, CHMP4B, CHST4, CHST7, CLCA4, CLDN20, COLEC12, CRYAB, CSAG3, CST7, CT47A7, CXCR1, CXorf58, CYP51A1-AS1, DCAF12L1, DIRAS3, DKFZp451B082, DLST, DNAJB8, DNALI1, DPH3P1, DPP10-AS1,
DSG4, EDA2R, EDN2, EEF2, F13A1, F9, FAM138C, FAM178B, FGF13, FGF14-IT1, FIRRE, FRAS1, FRMPD2B, FSD1, FXYD4, GGTLC1, GP9, GRPR, GSTM5, GUCY2D, GZMA, H2BC8, HAND1, HAPLN3, HBQ1,
HCAR1, HCK, HDX, HERC5, HES7, HHIP-AS1, HHIPL2, HIPK4, HMHB1, HOXB1, IGLV2-11, IGSF21, IL12A-AS1, KCNK4, KLHL11, KRT82, KRTAP10-12, LAG3, LCT, LEFTY2, LGALS7B, LGR5, LINC00317, LINC00470, LINC00605,
LINC01018, LINC01114, LINC01214, LINC01289, LINC01590, LINC03124, LIPE, LMNB1, LMTK1, LOC100128909, LOC100129089, LOC100129455, LOC100129617, LOC100132661, LOC100287621, LOC100288617, LOC100293561, LOC100505697, LOC100505786, LOC100505820, LOC100506051, LOC100506088, LOC100506231, LOC100507224, LOC100507277,
LOC100507596, LOC100507653, LOC100510009, LOC101927769, LOC101928222, LOC101928909, LOC101928940, LOC101929897, LOC102723927, LOC200772, LOC283737, LOC284788, LOC284939, LOC286083, LOC401324, LOC643549, LOC728613, LRRC32, LSM14B, MACROD2-AS1, MAGEB2, MAST1, MDK, MED18, MEP1A,
MGC2889, MLNR, MMP12, MMP14, MRGPRX2, MT-ATP6, MUC19, MUC3A, MYCNUT, NAP1L5, NECTIN3, NEUROD6, NHSL2, NPHS2, NPY4R, NTSR2, NUTM2D, OLFML3, OR14J1, OR1D5, OR2H4P, OR51A1P, OR5P2, OR8B8, OXGR1,
OXT, P2RX7, PAMR1, PCDHGA9, PCP4L1, PDYN, PGBDF, PIK3C2G, PLAGL1, PLAU, PLCD1, PLSCR4, POFUT4, POM121L2, PPBPP2, PPP1R14A, PRAMEF12, PSG7, PSORS1C2, PTX3, PYCARD, PZP, RAB5C, RBM34, REG1CP,
RNASE6, RNF208, ROBO1, RPS4XP6, RYR1, S100A4, SAXO1, SCAMPER, SCGB1D1, SEMA5B, SERPINH1, SERTM1, SFTA1P, SHISA6, SLC16A9, SLC22A14, SLC22A17, SLC26A8, SLC34A3, SLC35G2, SLC38A11, SLC5A5, SLC6A12, SLC7A10, SLC7A3,
SLN, SMKR1, SPATA4, SPATA41, SPINK2, SPMIP8, SPRR4, SSU72L3, ST3GAL4, SUCNR1, TAC3, TBC1D27P, TCERG1L, TEX19, TEX38, TFAP2E, TMEM132D, TMEM139, TMEM220, TNFRSF8, TRAV12-2, TRMT2B, TRPC2, TTTY11, TTTY15,
UCP2, UGT2A2, UNC5CL, WFDC21P, YBX2, ZBTB16, ZNF295-AS1, ZNF418, ZNF480, ZNF491, ZNF582, ZNRD2-DT
